Organism: Homo sapiens
Source: Enrichr library RNAseq Automatic GEO Signatures Human
Set type: genes differentially expressed between conditions of a GEO RNA-seq study

Up-regulated or higher (250):
GALNT1 KLHL4 TMSB10 NAPG GNA13 PGM2L1 LCTL VCL ADCY9 TGM2 PDCD4 MIGA1 TAF5 TMEM64 PIGM SEL1L3 CDRT4 PDE12 TSPAN6 RBM24 CHKB-CPT1B MEGF9 MAPK6 WASHC3 TMF1
MESD AGO2 FNDC3B DCP2 EIF3CL FBXO7 PHLDA3 CETN3 STK17B NETO2 MIS18A AKIRIN1 RRM2B PRDM8 KBTBD8 RNF11 RNF130 ATP5F1EP2 SCN8A RAB18 HELZ NTNG1 CHST14 CALM1 MGST3
RDX BOLA2B IER3IP1 COPS4 TBCEL SNRNP27 SAR1A GBP1 CAPRIN2 ENPP4 USP14 MRPS22 TP53INP1 RPL41P2 ETV1 CDK6 DPY19L1 BTN2A1 RAB9A DDX3X MEI4 CAB39L GREM1 BTBD7 TRAPPC2
RP11-48B14.1 PPP1R36 CD82 BMP2K ARL6IP6 TICAM2 INTU CTDSPL2 SAMHD1 ANKRD46 PPP1R3F HSPB1 VXN CORO7-PAM16 LHFPL6 NFIA DCBLD2 BICD1 CENPQ NUAK1 CD274 RBPJ OR6E1P FBXW8 MINDY2
UBE2A STEAP1 PTPN21 CEMIP PPP2R1B PELO TGFBR1 TK2 LGALS1 RGPD6 ADAM8 PKN2 UBE2D1 CACNA2D1 FBXL2 SPG7 CCNG2 CTBS SCG5 RIMS3 P2RX5-TAX1BP3 SNRPG COMMD6 SPCS2 ABHD13
PLCG2 SDCBP GXYLT1 ACLY HBEGF COX20 OPN3 RABAC1 KCTD20 PLS3 PLEKHA1 PDGFRB TCEAL9 CMTM4 TMEM65 RBMS1 RAB43 PDE6D AVL9 PIP4P2 JOSD1 RHOJ GLS RFC5 ZNF281
KCTD3 DZIP1 WASF1 ITGA10 SNX16 EMP1 HMGA2 PDLIM7 BNC2 SAP30L FXR1 STC1 RASEF PHTF2 MAN1A2 STXBP6 TNFAIP6 SLC26A4 LATS1 SPRING1 CXADR NEDD4 C21orf91 TSC22D2 FOSL2
GPR173 CAV2 ZNF680 RIMOC1 SLC17A5 FGF5 SMAD5 ARMC1 ATP2B1 CMAS CACNA1G MFHAS1 LBR RPS27 TMA7 ZNF780A CREBRF MRPS14 FAS HYCC2 LATS2 GNG10 POGLUT2 FAM187A STX6
SEC61G YY2 RC3H2 GDF15 G0S2 RAB27A RP2 CLIP1 DAD1 YIPF5 YOD1 MXD1 DOCK7 TRIB2 SLC71A1 CSKMT ATP1B1 ACBD3 DCPH1 NXPE3 ATP6V1C1 ISY1-RAB43 CHMP4B SHC1 TMTC3
LSM3 EIF4A2 CDC23 CSNK1G3 HIPK3 FYTTD1 ZNF292 CTD-2331H12.8 RIMBP3C STARD3NL SHLD2P3 EFR3A TMEM87B CMTR2 FLCN KLF3 BRWD3 ELOVL4 MIB1 CEP19 ING3 ITPR1 NKX3-1 ZDHHC7 TPST1

Down-regulated or lower (250):
AARS1 ABC13-48559800H2.1 ABCA3 ABHD14A-ACY1 ABR AC006486.9 AC008522.1 AC026348.1 AC092155.1 AC145212.1 AFG2A AGAP10P AGAP12P AK6 AKAP1 AL135787.1 ALDH1A3 ALDH5A1 AMD1 ANKHD1-EIF4EBP3 ARHGAP29 ARL2-SNX15 ARNT ASB13 ASPNAT
ATP6V1G1 AZU1 B3GALT1 BCLAF1 BLTP3A BORCS8-MEF2B BRD9 BTAF1 BZW2 C2CD2 C9orf72 CAPN3 CCDC117 CCL20 CD2AP CDC25A CEP164 CEP43 CHIC1 CHRM2 CHSY1 CKS1BP3 CMTM8 COL4A2 CPEB3
CPNE7 CRIM1 CSNK2A1 CTC-454I21.3 CUTC CXorf38 DAGLA DDX31 DDX55 DHX33 DHX34 DIO2 DKK1 DNAJB4 E2F2 EEF1E1-BLOC1S5 EEF2KMT EGFR ELL2 ELOVL2 EMC6 ENO1P4 ENTPD1 ERBB4 ESRRA
ETNK1 EXPH5 FAM111B FAM114A2 FAM3C2P FBXO4 FBXO45 FBXW10B FCER1G FLOT2 FTSJ3 FUBP1 FURIN GCAT GCLC GDAP1 GPAT3 GPATCH11 GPBP1L1 GPCPD1 GPHRB GPRIN1 HEATR3 HES4 HIRA
HKDC1 HMGB1P5 HNRNPU IDE IFI44L IFNAR1 IGF2BP3 JRK JUNB KLHL2 KLHL29 L2HGDH LCOR LHFPL2 LMNB1 LNPEP LNX2 LPCAT1 LRRC37A LSM11 LSM6 LTAP1 MAFK MAP4K5 MED1
METAP1 MITF MLLT6 MTMR11 MTMR9 MTX3 MYBL2 MYPN N4BP2 NAB1 NAT10 NBEAL2 NBN NCOA3 NHLRC3 NIPA1 NIPAL3 NPHP3 NR3C2 NUP43 OSTM1 P2RX5 PAK2 PALD1 PAQR8
PARD6A PASK PDCL PDPK1 PELP1 PHOSPHO2 PKN3 PLEKHA4 PLEKHG4 PLK2 PLPP3 PMP22 POLR3G POLRMT PPP1R13B PPP1R26 PPP1R9A PRPF38A PRRG1 PSMB2 PTGR3 RAB9B RAD51 RBM14 RBM22
RBM38 RBMX RBMXL1 RCC1 REL RETREG1 RFX5 RNF141 RNF144B RP11-162P23.2 RP11-45M22.4 RP11-467L19.8 RP11-611O2.3 RP11-717K11.2 RP11-761N21.2 RP11-80H18.3 RP11-848G14.5 RP11-949J7.8 RP11-977G19.10 RPSAP52 SDC4 SEMA3A SERPINB2 SFPQ SH2B2
SH3BGRL2 SINHCAF SLC16A14 SLC25A15 SLC25A19 SLC38A12 SLC9A8 SMAD1 SPNS2 SRD5A1 SREK1IP1 SSX2IP STX17 SUCLG2 TADA2A TAF1 TBC1D16 THEM4 THOC1 THSD4 THUMPD2 TIAM1 TLCD3A TMCO4 TMEM62
TNFRSF11A TNRC6A TRIM34 TRIM44 TTI1 TUFT1 TXNIP TYMS TYW3 U2SURP UBTD2 USP11 WBP1LP2 WDHD1 WDR17 WWC2 ZBED1 ZBTB18 ZC3H4 ZC3H7B ZFYVE16 ZGRF1 ZNF449 ZNF890P ZSCAN9

Gene list: Scaffold Attachment Saf-A Rpe1 GSE98541 1
Study: GSE98541
